trichostatin A-6736
Homo sapiens, Harmonizome dataset CMAP Signatures of Differentially Expressed Genes for Small Molecules

Set type: small molecule perturbation
Association: gene-small molecule associations by differential expression of gene following small molecule perturbation
Measurement: gene expression by microarray

Increased expression (99):
PCDH9 APAF1 HOXA1 HIC2 SERPINI1 CORO1A IRF6 MAX TBC1D2 CDC42EP3 BMP6 PRKAR2B H1-10 ENOX1 NME5 TNIK DUSP10 DIPK1A CDKN1A RHOB RGS17 ANGPTL4 ASMTL ST3GAL5 STC1
SH3GL3 MAP2K3 RETREG1 SLC17A7 EPHB2 INSIG1 NR4A2 GPRC5A CCN2 SLC9A7 NEAT1 TUBB2B PLK2 EPHA4 CTH LMCD1 MERTK RUNX1 IL1RAP AKR1C2 CRISPLD2 OASL ATP7A INPP4A SYT11
NPC1 IL11 LIPG BAMBI GTF2B DENND3 SYNE3 COL5A1 PDE4DIP EFNA3 MAST3 BRINP2 TNFSF9 MMP1 FABP4 CXCR4 ZFP36 SERPINE1 MAPRE2 PTGER4 SORBS1 RGL1 CPM RAI2 ARG2
ABCG1 DUSP1 RGS4 RAB11FIP1 NHERF1 COL21A1 COBL KIF5C SLC30A1 DNAJC12 RAB31 TNFAIP3 UGCG STOM TUFT1 CLDN8 AGTR1 KCNJ2 CFAP69 SYT1 AQP3 PLPPR4 ABAT CCN1

Decreased expression (100):
- ACTMAP (actin maturation protease)
- ADNP (activity dependent neuroprotector homeobox)
- AFAP1 (actin filament associated protein 1)
- AKAP8 (A-kinase anchoring protein 8)
- ARAP3 (ArfGAP with RhoGAP domain, ankyrin repeat and PH domain 3)
- ARSJ (arylsulfatase family member J)
- ATF1 (activating transcription factor 1)
- BCAR3 (BCAR3 adaptor protein, NSP family member)
- CASD1 (CAS1 domain sialic acid O acetyltransferase 1)
- CBR3 (carbonyl reductase 3)
- CCDC59 (coiled-coil domain containing 59)
- CDC7 (cell division cycle 7)
- CPEB1 (cytoplasmic polyadenylation element binding protein 1)
- CTCF (CCCTC-binding factor)
- CUL1 (cullin 1)
- CYP20A1 (cytochrome P450 family 20 subfamily A member 1)
- DEPDC1 (DEP domain containing 1)
- DNAJC17 (DnaJ heat shock protein family (Hsp40) member C17)
- E2F8 (E2F transcription factor 8)
- EOGT (EGF domain specific O-linked N-acetylglucosamine transferase)
- ERF (ETS2 repressor factor)
- ERMAP (erythroblast membrane associated protein (Scianna blood group))
- ETV4 (ETS variant transcription factor 4)
- FJX1 (four-jointed box kinase 1)
- FOXA1 (forkhead box A1)
- FST (follistatin)
- GABPB1 (GA binding protein transcription factor subunit beta 1)
- GBX2 (gastrulation brain homeobox 2)
- GTF2I (general transcription factor IIi)
- HAS2 (hyaluronan synthase 2)
- HMGA2 (high mobility group AT-hook 2)
- IFIT2 (interferon induced protein with tetratricopeptide repeats 2)
- IFIT3 (interferon induced protein with tetratricopeptide repeats 3)
- IL7R (interleukin 7 receptor)
- INHBB (inhibin subunit beta B)
- INPP5E (inositol polyphosphate-5-phosphatase E)
- INTS14 (integrator complex subunit 14)
- KAT6B (lysine acetyltransferase 6B)
- KEAP1 (kelch like ECH associated protein 1)
- LANCL2 (LanC like glutathione S-transferase 2)
- LIF (LIF interleukin 6 family cytokine)
- LMNB1 (lamin B1)
- LRFN4 (leucine rich repeat and fibronectin type III domain containing 4)
- LRRC41 (leucine rich repeat containing 41)
- LUC7L2 (LUC7 like 2, pre-mRNA splicing factor)
- LY6G5C (lymphocyte antigen 6 family member G5C)
- MEPCE (methylphosphate capping enzyme)
- MLPH (melanophilin)
- MMACHC (metabolism of cobalamin associated C)
- MSL1 (MSL complex subunit 1)
- NLRX1 (NLR family member X1)
- NMI (N-myc and STAT interactor)
- NPY1R (neuropeptide Y receptor Y1)
- NRIP1 (nuclear receptor interacting protein 1)
- NUPR1 (nuclear protein 1, transcriptional regulator)
- OTUB2 (OTU deubiquitinase, ubiquitin aldehyde binding 2)
- PALMD (palmdelphin)
- PCNT (pericentrin)
- PLAU (plasminogen activator, urokinase)
- PLK1 (polo like kinase 1)
- PLPP3 (phospholipid phosphatase 3)
- PRMT7 (protein arginine methyltransferase 7)
- PTK6 (protein tyrosine kinase 6)
- RCBTB2 (RCC1 and BTB domain containing protein 2)
- RCC1L (RCC1 like)
- RIN2 (Ras and Rab interactor 2)
- SERPINH1 (serpin family H member 1)
- SETD1B (SET domain containing 1B, histone lysine methyltransferase)
- SFMBT1 (Scm like with four mbt domains 1)
- SGF29 (SAGA complex associated factor 29)
- SLC12A8 (solute carrier family 12 member 8)
- SMAGP (small cell adhesion glycoprotein)
- SMARCAL1 (SNF2 related chromatin remodeling annealing helicase 1)
- SMG9 (SMG9 nonsense mediated mRNA decay factor)
- SMPDL3A (sphingomyelin phosphodiesterase acid like 3A)
- SMYD5 (SMYD family member 5)
- SRSF4 (serine and arginine rich splicing factor 4)
- STBD1 (starch binding domain 1)
- SUN2 (Sad1 and UNC84 domain containing 2)
- SYNPO (synaptopodin)
- TACO1 (translational activator of cytochrome c oxidase I)
- TARBP2 (TARBP2 subunit of RISC loading complex)
- TENM4 (teneurin transmembrane protein 4)
- TGFB1I1 (transforming growth factor beta 1 induced transcript 1)
- TOE1 (target of EGR1, exonuclease)
- TRIB3 (tribbles pseudokinase 3)
- TTC27 (tetratricopeptide repeat domain 27)
- TUBGCP3 (tubulin gamma complex component 3)
- UBXN8 (UBX domain protein 8)
- VEGFC (vascular endothelial growth factor C)
- WDR33 (WD repeat domain 33)
- WDR6 (WD repeat domain 6)
- ZBED1 (zinc finger BED-type containing 1)
- ZC3H4 (zinc finger CCCH-type containing 4)
- ZFP69B (ZFP69 zinc finger protein B)
- ZNF165 (zinc finger protein 165)
- ZNF668 (zinc finger protein 668)
- ZNF675 (zinc finger protein 675)
- ZNF804A (zinc finger protein 804A)
- ZSCAN31 (zinc finger and SCAN domain containing 31)
